MCM4
Homo sapiens, CM4AI KOLF21J CRISPRi Gene Perturbation Atlas, Harmonizome

Up-regulated genes (240):
POU5F2 APLN FAM107A OVCH1 KIF18A NUFIP2 ALK DRD4 TFDP2 SOHLH1 ATP1B3 TMEM229A ZNF705B KDM3A TEX52 SPINK1 RGL4 TOX2 P2RY4 SPEGNB AADACL3 PON1 GPR142 IL17C CES4A
SOCS1 STRC EFCAB8 MPP4 LURAP1L DEPDC1B SCN10A KHDC1 NUTM2G ALDH8A1 DEPP1 KNG1 TMSB10 AQP4 NDUFA2 GABRA4 MB GAGE10 CD200R1 ITGA11 WBP2NL SLC39A12 OR4D1 IFIT1 GRIN1
TSSK6 ANXA8 UBE3B MED13L IQCN VCPIP1 FOLR3 GRIN2C EPHA10 EQTN DIRAS2 CD226 ACTR3C ZPBP HOMER2 PHOX2A DUSP29 HAL MS4A4E RNGTT ORM2 OR2A42 NPIPB7 ZNF875 PEAR1
PIWIL1 CXCR5 VPREB3 VSX2 SAMD8 CCDC195 MAGED4 COX7A1 GRAP LMO1 FCER1G LOC124906892 PYHIN1 PCDH20 P2RY2 CFHR4 DLK1 AQP8 RCSD1 MUC20 CCR3 GNA14 BGN ROBO3 S100B
COLEC10 RHEBL1 XK SYT2 SERPINA5 VCX3B ASCL3 AMN SH2D4B TBC1D28 NUDT18 NDP TRPM5 OTOP2 ATP6V0D2 PRIM1 METTL18 CFAP299 UQCC4 PSAP ZNF701 OXER1 LPA WFDC9 GJD3
ELFN1 BLK CCN3 BATF PLSCR2 SERPINI1 ASB14 CPO GPX6 C2orf80 CNTNAP4 MSANTD1 SLC46A3 ADAMTS12 SLC17A3 NAALADL2 CDS1 LTF RHCG FOXA2 HES4 CHRNA4 CDH18 EXTL1 GDF7
CDHR4 RAD51AP2 GCM2 TIGD3 PLCH1 LOC114841035 HEPHL1 ADAMTSL2 DMRT1 FOXD1 RBM15B SPHK1 ITGAL MCHR1 ITPKA KRTAP5-11 C11orf42 INSL6 BHLHA9 H2BC13 PRCD CLRN1 CNTN5 TMEM45B RPS17
VIT F11 IFT70A CAMK1D GREM2 TUT1 TLX2 ACVR1 APOA2 BAZ2A MYH3 B9D1 C6orf15 HES2 H2BC10 NIPAL4 DSG3 NAA30 TMEM217 CD177 RRH ART1 XKR9 RNF220 HTD2
GPR22 HLA-DOB PLEKHB2 TECTA STOML3 SPTSSB GLYAT SIRPG AKR1B15 DDX4 NR4A3 CCDC121 CCDC17 SPI1 CAMKMT PAG1 PLAAT4 C1orf53 EMILIN1 TMEM117 ZC2HC1B MYL10 ASPA TMEM272 ITPRID1
KCNK4 NFE2 TESMIN GNLY GLYATL1B TMBIM4 NEU4 TUBB8 ORC1 DARS1 CALCA NOS2 DCAF4L1 TIMM29 NSRP1
